Gene list: Dissecting H3K27 Acetylation Prc2 GSE116603 1
Species: Mus musculus
Database: Enrichr library RNAseq Automatic GEO Signatures Mouse
Study: GSE116603
Set type: genes differentially expressed between conditions of a GEO RNA-seq study

Up-regulated or higher (250):
2310009B15Rik, Acat1, Acd, Acsf2, Adamts14, Adck1, Adgrg6, AI413582, AI464131, Akr1e1, Aldh1b1, Aldh9a1, Alg6, Amdhd2, Amph, Ankrd49, Apoo, Apool, Arap1, Arhgef10, Asns, Asnsd1, Atp6v0a4, B9d1, Bach1,
Bag2, Bahd1, Bbln, Bche, Bmi1, Bmyc, Bnip3l-ps, Cab39l, Cbr4, Ccdc107, Ccdc90b, Cd302, Cdc14b, Cdk18, Cdkn3, Cep15, Cers4, Cfc1, Chac1, Chchd6, Chchd7, Chid1, Ckb, Cln8, Col11a1,
Coro1b, Cox6c, Cox7c, Creg1, Creg2, Csf2ra, Ctsz, Cuta, Cyp2b23, Cyp7b1, Dctd, Ddah2, Ddr2, Ddx43, Depdc1a, Dmrt3, Dnajc10, Dph6, Dpp4, Dpysl4, Dsc2, Dynlt1-ps1, Dynlt3, Echdc2, Egfl7,
Elf3, Elovl7, Emp1, Emp2, Entpd6, Epcam, Eps15, Ercc6, Fthl17a, Fuca2, G0s2, G6pc3, Gja1, Gkap1, Glmn, Gm16867, Gm20482, Gm5796, Gng12, Gng2, Gpcpd1, Gpr146, Gpsm2, Grhl2, Gsto1,
Hhip, Hmcn1, Hmga2, Hormad2, Hps1, Hrk, Ifi30, Ift43, Ift46, Igsf3, Kctd16, Kifc3, Klhl13, Knstrn, Krt18, Krtcap3, Lamtor1, Lamtor2, Lancl2, Laptm4b, Lefty2, Lgmn, Lhpp, Lpl, Lrrc15,
Lsm8, Ly6g6e, Man2b2, Mbnl2, Mbtps1, Meis1, Meis2, Mettl13, Mfsd1, Mgarp, Mgat4a, Micos10, Mier2, Mospd1, Mpzl2, Msc, Mt1, Mt2, Mtg1, Myl7, Mymx, Mypn, Naga, Nanp, Necap2,
Nemp2, Nptn, Nsmce1, Nsun3, Nt5c3b, Nup62cl, Nxt2, Ooep, Paip2b, Parp11, Parva, Pclaf, Pdia5, Pecr, Pex2, Phf7, Pigp, Pigyl, Pik3c2a, Piwil2, Plcd3, Plod1, Pofut1, Pramel12, Prdm14,
Prxl2a, Ptgr2, Ptk2b, Pycr1, Qki, Rad50, Raet1d, Ramp3, Rbm47, Rcan1, Rdm1, Reep5, Rhobtb3, Rims3, Rln1, Rnf17, Rpl22l1, Rundc3a, S100a10, Sapcd1, Sdr39u1, Septin10, Septin8, Sfrp1, Sil1,
Slc1a1, Slc24a5, Slc2a3, Slc30a1, Slc33a1, Slc35h1, Slc39a11, Soat1, Sord, Spats2l, Spryd7, St8sia1, Stag3, Stom, Suclg2, Sypl1, Tbc1d5, Tcte2, Tex15, Tfap2a, Tgfbr1, Tlr2, Tm9sf5, Tmc6, Tmem175,
Tmem18, Tmem191, Tmx1, Tom1l1, Trim32, Tspan7, Tspan9, Tst, Ttc32, Tti1, Ube2t, Uchl1, Ufsp2, Unc13b, Unc80, Uqcc2, Vldlr, Vwa5a, Washc3, Wfdc2, Xntrpc, Zbtb10, Zfp41, Zfp951, Zfyve21

Down-regulated or lower (250):
Abcb10, Accsl, Aim2, Alkbh5, Alpk3, Amotl2, Anapc2, Ankmy2, Ap3m1-ps, Aplp1, Apobec1, Apod, Arhgap30, Arl4a, Atf1, Atp11b, Atp13a1, Atp1b1, Atp23, Atp6v0a2, Baz1b, Bcam, Bkgd, Brd2, Brsk1,
Btbd19, Calm1, Camk2b, Caps2, Cbl, Ccdc136, Cd68, Ces5a, Clmp, Cltb, Cog1, Crlf3, Crocc2, Cxxc1, Ddc, Ddx47, Def6, Dhx16, Dlat, Dlgap3, Dnajb11, Dnajc22, Dnajc5g, Dnd1, Eaf1,
Elmo1, Emilin1, Enc1, Epha2, Esco2, Etv1, Exoc3l, Ezh2, Faiml, Fam98c, Fbxo21, Fbxo42, Fhl1, Fiz1, Fkbp9, Fnbp4, Frem2, G3bp2, Gadd45gip1, Galnt6, Gba2, Gli1, Glud1, Gm10136, Gm12164,
Gm12286, Gm13394, Gm13611, Gm14403, Gm14633, Gm15784, GM21897, Gm37102, Gm4724, Gm6520, Gm6548, Gm6563, Gm6564, Gm6681, Gm6767, Gm8814, Gm8824, Got1, Gprasp2, Gpt2, Gtf3c6, Gtse1, H3f3c, Hacd2, Heatr3,
Hexim2, Hormad1, Hsd3b7, Hspa4, Ina, Inip, Ints3, Irf2bpl, Jade3, Jakmip1, Jmjd6, Kctd20, Sco1, Ldhal6b, Lman2, Lmnb1, Sap25, Lrrc41, Macroh2a2, Maml2, Mapkapk3, Mcam, Mcm10, Mcm3ap, Med17,
Midn, Mindy1, Mpdu1, Mpzl1, Msantd3, Mtnap1, Nacc1, Nbdy, Nectin2, Nelfb, Nfatc2ip, Nfib, Arc, Papola, Patz1, Pde12, Pdk1, Phb2, Plagl1, Plaur, Plxdc1, Pnma2, Polr2m, Pop1, Pou2f3,
Ppp2r2d, Prpf38a, Prr15, Prune1, Prx, Ptpn1, Qrich1, Rae1, Ralgps2, Rara, Rarg, Rbbp7, Rbm15, Rbm27, Rbm34, Rbmxl1, Reg2, Relb, Resf1, Rest, Rhpn2, Ric8b, Rnd2, Rngtt, Rpl13-ps6,
Rpl14-ps1, Rpl17-ps1, Rpl18a-ps1, Rpl21-ps10, Rpl5-ps2, Rps15a-ps7, Rps19-ps6, Rps19bp1, Rpsa-ps4, Rrn3, Safb2, Sbds, Sephs2, Serpinb1b, Sertad2, Shfl, Sirt7, Slc25a38, Slc27a2, Slc7a6os, Smarca1, Smg7, Smoc1, Snta1, Snx3,
Sorcs2, Sqstm1, Srsf11, Srsf4, Srsf6, Strap, Syn1, Tbc1d10a, Tbc1d25, Tdg-ps2, Tent2, Tfe3, Tfpt, Timm8a2, Tjp2, Tma16, Tmem183a, Tomm40, Tra2b, Tspyl1, Tspyl2, Ttn, Tuba4a, U2surp, Ushbp1,
Usp13, Usp21, Usp4, Vasp, Vwa3b, Wdr70, Wnt5b, Xbp1, Yeats4, Yes1, Ylpm1, Zbtb11, Zc3h18, Zcchc10, Zfand5, Zfp142, Zfp217, Zfp219, Zfp27, Zfp280b, Zfp36l1, Zfp985, Zrsr2-ps1, Zscan10, Zyg11b
